CPC017 A549 6H-gavestinel-10.0
Homo sapiens, Enrichr library LINCS L1000 Chem Pert

Set type: genes differentially expressed after treatment with a drug or compound
Resource: https://clue.io/

Up-regulated or higher (66):
RARB, GRIN1, GNA11, PMP22, DECR2, NRXN2, PPIA, EIF1, BAG3, TALDO1, PIH1D1, ITGA4, NRIP3, PREPL, PNLIPRP2, PPP1CA, COLGALT2, CEP76, PKLR, PPFIBP2, DHX38, IGHM, CEP57, PRPF40A, FOXM1,
DOCK9, PSD4, KIAA0509, TACC2, RASGRP2, KIF5B, ITGB3, NR2F6, KAZALD1, POU4F2, CDC14A, KRT31, ITPR1, IL16, TANC2, BTD, IGFBP1, CTNNA1, CCHCR1, IRF5, GUCY1B2, NALF2, CILP, PYCR3, CRIPT,
KCNA2, MZF1, ANGEL2, GMFB, JPT2, ATP2A3, HUS1, DOCK6, DNMT1, UBE3C, NRP1, TCF12, ST3GAL6, GCLC, CYP2E1, IFT122

Down-regulated or lower (86):
- ABCC3 (ATP binding cassette subfamily C member 3)
- ABHD8 (abhydrolase domain containing 8)
- ACO2 (aconitase 2)
- ALDH3A2 (aldehyde dehydrogenase 3 family member A2)
- APC (APC regulator of Wnt signaling pathway)
- APOL3 (apolipoprotein L3)
- APOL5 (apolipoprotein L5)
- ARHGAP28 (Rho GTPase activating protein 28)
- ASMT (acetylserotonin O-methyltransferase)
- ATG3 (autophagy related 3)
- ATP6V0E1 (ATPase H+ transporting V0 subunit e1)
- BBLN (bublin coiled coil protein)
- BBS9 (Bardet-Biedl syndrome 9)
- BCL9 (BCL9 transcription coactivator)
- BLVRB (biliverdin reductase B)
- BRCC3 (BRCA1/BRCA2-containing complex subunit 3)
- C11orf58 (chromosome 11 open reading frame 58)
- CACNA1I (calcium voltage-gated channel subunit alpha1 I)
- CASP10 (caspase 10)
- CDK6 (cyclin dependent kinase 6)
- CEND1 (cell cycle exit and neuronal differentiation 1)
- CGRRF1 (cell growth regulator with ring finger domain 1)
- CHL1 (cell adhesion molecule L1 like)
- CHPF2 (chondroitin polymerizing factor 2)
- CIZ1 (CDKN1A interacting zinc finger protein 1)
- CLIC1 (CLIC family member 1)
- CLTA (clathrin light chain A)
- CMTM6 (CKLF like MARVEL transmembrane domain containing 6)
- CNOT4 (CCR4-NOT transcription complex subunit 4)
- COL4A3 (collagen type IV alpha 3 chain)
- CPNE6 (copine 6)
- CPS1-IT1 (CPS1 intronic transcript 1)
- DNAH17 (dynein axonemal heavy chain 17)
- DNPH1 (2'-deoxynucleoside 5'-phosphate N-hydrolase 1)
- DPY19L2P2 (DPY19L2 pseudogene 2)
- DPYSL3 (dihydropyrimidinase like 3)
- DR1 (down-regulator of transcription 1)
- DSTNP2 (DSTN pseudogene 2)
- DVL1 (dishevelled segment polarity protein 1)
- DYNLT1 (dynein light chain Tctex-type 1)
- EDEM2 (ER degradation enhancing alpha-mannosidase like protein 2)
- EGFR (epidermal growth factor receptor)
- EIF2B3 (eukaryotic translation initiation factor 2B subunit gamma)
- EIF4E (eukaryotic translation initiation factor 4E)
- ELOVL6 (ELOVL fatty acid elongase 6)
- ENSA (endosulfine alpha)
- ENTPD7 (ectonucleoside triphosphate diphosphohydrolase 7)
- EOGT (EGF domain specific O-linked N-acetylglucosamine transferase)
- EPS15 (epidermal growth factor receptor pathway substrate 15)
- EPS8L2 (EPS8 signaling adaptor L2)
- ERAL1 (Era like 12S mitochondrial rRNA chaperone 1)
- ERC2-IT1 (ERC2 intronic transcript 1)
- ERLIN1 (ER lipid raft associated 1)
- ESR1 (estrogen receptor 1)
- FAM135A (family with sequence similarity 135 member A)
- FKBP14 (FKBP prolyl isomerase 14)
- FPGS (folylpolyglutamate synthase)
- FTH1P5 (ferritin heavy chain 1 pseudogene 5)
- FUT3 (fucosyltransferase 3 (Lewis blood group))
- GRID2 (glutamate ionotropic receptor delta type subunit 2)
- GRWD1 (glutamate rich WD repeat containing 1)
- GTF2E2 (general transcription factor IIE subunit 2)
- HHEX (hematopoietically expressed homeobox)
- HTT (huntingtin)
- KNOP1 (lysine rich nucleolar protein 1)
- KXD1 (KxDL motif containing 1)
- LMF2 (lipase maturation factor 2)
- MKNK1 (MAPK interacting serine/threonine kinase 1)
- MYDGF (myeloid derived growth factor)
- NMT1 (N-myristoyltransferase 1)
- NRDE2 (NRDE-2, necessary for RNA interference, domain containing)
- PDLIM4 (PDZ and LIM domain 4)
- PPEF2 (protein phosphatase with EF-hand domain 2)
- PRDX6 (peroxiredoxin 6)
- PURA (purine rich element binding protein A)
- RAB11FIP2 (RAB11 family interacting protein 2)
- RALBP1 (ralA binding protein 1)
- RFC2 (replication factor C subunit 2)
- RTF2 (replication termination factor 2)
- SIKE1 (suppressor of IKBKE 1)
- SLC1A4 (solute carrier family 1 member 4)
- STMN1 (stathmin 1)
- TIMCC (TIM double twin CX3C motif chaperone)
- TMEM161A (transmembrane protein 161A)
- UBE3B (ubiquitin protein ligase E3B)
- ZNF148 (zinc finger protein 148)
